Organism: Homo sapiens
Source: Enrichr library LINCS L1000 Chem Pert Consensus Sigs
Set type: genes differentially expressed after treatment with a drug or compound
Resource: https://maayanlab.cloud/sigcom-lincs/#/Download

Up-regulated or higher (247):
ABCC5 ACP5 ACTG2 ADIRF ADSL AGPAT5 AHSP AKR7A2 AKR7A3 ALAS2 ALOX5 AMPD3 ANXA3 ARG2 ARID5B ARNT2 ATP11B ATXN10 AXL BANK1 BASP1 BIRC3 BLNK C2CD2 CA2
CAMSAP2 CARD10 CCDC86 CCL19 CCL4 CCL5 CCNB1 CCNE2 CCT2 CD19 CD27 CD40 CD52 CD79A CD79B CD81 CDC20 CDCP1 CELSR1 CHAC1 CHN1 CLC CLEC7A CNN1 CNN2
COCH COL4A5 COL4A6 COL6A2 COL7A1 COTL1 CPA3 CPNE1 CPOX CSGALNACT1 CTBP2 CXCL10 CXCL13 CXCL9 CYFIP2 CYTIP CYTL1 DAXX DEAF1 DEFA4 DEGS1 DENND1B DES DNAAF5 DPYSL3
DSE EFHD2 EIF2S3 ENTPD1 ESYT1 FBLN1 FCRL2 FGFR2 FKBP4 FOXF1 FRZB G0S2 GABRE GALNT3 GNMT GOLM1 GRB7 GREM1 GSTA1 GZMA GZMK HBD HDAC4 HLA-DMB HLA-DPA1
HLA-DQA1 HMBS HNRNPM HSD17B6 HSPA4 HSPA8 HSPH1 IDO1 IFRD2 IL10RA IL7R ITGA8 ITPR3 JADE1 JCHAIN KIAA0930 KLRK1 KRT18 KRT81 LOXL2 LPAR6 LRIG1 LSM5 LTB LTF
LXN LYZ MAF MAK16 MCM2 MCM5 MCM6 MEIS2 MLPH MNDA MOCOS MPHOSPH8 MS4A1 MS4A3 MSMB MYBL1 MYLK MYRF MZT2A NACC2 NBL1 NCF4 NDN NELL2 NFE2L3
NKX3-1 NLRP2 NOP56 NR2F1 NTRK2 NUP50 NVL NXN ORC1 OSBPL10 PACSIN2 PAN2 PAX5 PCNA PDE4B PDGFC PDLIM4 PGAM1 PHB2 PHF10 PIGB PIK3CA PIK3CD PIP4K2A PLA2G4A
PLAU PLCXD1 PLN PLXNB2 PNMA1 POLR2I PON2 PON3 POU2AF1 PPOX PPP3CA PRDX2 PRKCA PRKCB PRPS2 PRR15L PXDN RANBP1 RBM38 RGS1 RIN2 ROBO1 RRM1 RRM2 RTN1
RUNX3 SAMSN1 SCAND1 SCO2 SCUBE2 SEPHS1 SERPINB9 SERPINI1 SH3BGRL SHC1 SIRT3 SLC16A1 SLC22A4 SLC27A3 SLC4A1 SLC6A8 SLC7A8 SLCO4A1 SMC1A SNRPB SORD SOX9 SPOCK1 SRC ST6GAL1
STAM STC1 SUPV3L1 TBC1D9 TBL1X TESK1 TGFB1 TGFBI TGM2 THAP11 TMEM158 TRIB2 TUBG1 TYMS UROD UTP18 VCL YME1L1 ZFP36L1 ZNF395 ZNF652 ZWINT

Down-regulated or lower (245):
AAMDC, ABCB1, ACKR3, ACSL4, ADAMTS1, ADGRE1, ADGRL3, AKTIP, AMACR, ANGPT1, AOC1, APOD, AQP4, ARL6IP5, ASCL1, ASRGL1, ATF3, ATP2B4, ATXN3, BAG4, BCAT1, BEX4, BICD1, BRD2, BTG1,
CA12, CALB1, CAPN6, CARMIL1, CD164, CD59, CDH2, CEACAM5, CEBPA, CFH, CFI, CHMP2A, CHODL, CHRNA3, CLIC3, CLTB, CLU, CNR1, COG5, COXFA4L2, CP, CRCT1, CRIP1, CRIPT, CRYAB,
CTSD, CTSV, CXCL2, CXCL3, CXCL5, CYB5R1, CYBA, DAAM1, DDIT3, DHRS2, DIRAS2, DKK1, DLD, DMD, DOK5, DSP, E2F2, EAPP, EFNB2, ELOVL2, EMP1, EMP2, EMX2, EYA2, FABP7,
FAR2, FBLN5, FBXO11, FGF1, FGF9, FGG, FJX1, FLG, FOLR1, FOSL2, FOXC1, FOXD1, GABARAPL1, GAP43, GIPC1, GLDC, GLUL, GOLPH3, GPX3, GSTA4, GULP1, HAL, HMOX1, HOPX, HPGD,
HTRA1, ID4, IFI27, IGFBP2, IGFBP5, IMPA2, IRX5, JAM2, JUND, KDELR1, KHDRBS3, KLF10, KLF4, KLF5, KLHL24, KLK10, KLK11, KLK5, KLK7, KRAS, KRT14, KRT20, KRT23, LIPG, LPIN1,
LPL, LY6D, MAB21L1, MAL, MALL, MATN2, MBP, MCOLN1, ME1, MEIS1, MEOX2, MFAP5, MGLL, MGP, MGST3, MT1X, MYB, MYCN, MYOF, NAMPT, NAPA, NAPG, NCALD, NDP, NDRG2,
NDUFA3, NEDD9, NEFM, NFASC, NFAT5, NOVA1, NPR3, NR1D2, NRCAM, NRN1, NYNRIN, OXR1, OXTR, PALMD, PAPSS2, PELI2, PERP, PFKL, PHACTR1, PJA2, PLA2G2A, PLCB1, PLP1, PLS3, PMP2,
PNKP, PNMA8A, PODXL, POSTN, PPP1R13B, PRKCQ, PROM1, PSMG2, PTHLH, PTX3, QKI, RAB11A, RAB11FIP1, RABAC1, RHOB, RRS1, RUNDC3B, S100A11, S100A14, SCEL, SCGB1D2, SCGB2A1, SCGB2A2, SCRG1, SERPINB2,
SERPING1, SFN, SLC26A2, SLIT2, SLPI, SNAP25, SNTB1, SOSTDC1, SOX17, SPINK2, SPP1, SRPX2, SSBP2, STMN2, SULF1, TAC1, TACSTD2, TBX2, TCAF1, TCIM, TENT5A, THBS1, TIMP3, TLR4, TNFAIP3,
TPD52L1, TREM1, TRPM3, TSEN34, TUFT1, TXN, TXNIP, TYRP1, UCHL1, UGT2B28, VSIG4, VSNL1, VTCN1, YPEL5, ZFP36, ZIC1, ZNF185, ZNF22, ZNF586, ZSCAN18

Gene set: Meclizine
